# MGS184 Murine quad and tibialis anterior age21d dysf v ctl PMID 16288871

Organism: Mus musculus
Source: Enrichr library SysMyo Muscle Gene Sets
Set type: genes differentially expressed in disease samples or models against controls
Resource: http://sys-myo.rhcloud.com/

Down-regulated or lower (15):
Ankrd1, Ankrd2, Anp32a, Cd68, Cryab, Csrp3, Egln3, Fbxo32, Gbe1, Hspb7, Inmt, Lmcd1, Pde4d, Trp53inp1, Uck2

Study: PMID:16288871
